Organism: Homo sapiens
Source: Harmonizome dataset Tahoe Therapeutics Tahoe 100M Perturbation Atlas
Set type: drug perturbation
Association: gene-drug perturbation associations by differential expression of gene following drug perturbation
Measurement: gene expression by RNA-seq

Increased expression (100):
SERPINA1, FN1, C3, SLC38A2, SAMD4A, MAML2, PLCB1, SERPINA3, DCBLD2, DSPP, VCL, EHBP1, NPAS2, GPAM, GPC6, LRMDA, NKD1, ENO1, DST, SORL1, TIMP1, ITGAV, AKAP12, PEG3, SPTBN1,
FRMD5, ATXN1, DLC1, FAT1, DOCK4, ASPH, LMCD1, SNTB1, ARHGAP9, ITPR2, APLP2, H1-0, SRGAP1, RUNX1, TNS1, PDLIM5, EGR1, RALGAPA2, DNAH17, RNF213, PAWR, BCL2L1, SMAD3, LPP, SOX5,
ACTN4, RERE, ITGB5, GRB10, ABTB3, SLC2A3, OSBPL10, PTCHD4, BNIP3, LOC112694756, CRIM1, KIZ, EPAS1, FAM107B, ZBTB20, SCN9A, UBR4, PLIN2, MAGI2, UBASH3B, HDAC4, SRRM2, MYH9, PTPRM, TPM1,
TNS3, TGFBI, PPP3CA, LIMS1, SEPTIN9, FAM135A, ACTG1, CCN2, PRAG1, AGAP1, ZHX2, IGF1R, SPSB1, PRKCA, ARHGEF18, FNDC3B, ASAP2, POLR2A, SLC20A2, ATP1A4, EXT1, FHL2, P4HB, ITPR3, FTH1

Decreased expression (100):
- IGF2 (insulin like growth factor 2)
- IGFBP1 (insulin like growth factor binding protein 1)
- RPS24 (ribosomal protein S24)
- TPT1 (tumor protein, translationally-controlled 1)
- SERPINE1 (serpin family E member 1)
- GPC3 (glypican 3)
- DDIT4 (DNA damage inducible transcript 4)
- APOB (apolipoprotein B)
- FTL (ferritin light chain)
- RPLP1 (ribosomal protein lateral stalk subunit P1)
- HSPA5 (heat shock protein family A (Hsp70) member 5)
- HSP90AA1 (heat shock protein 90 alpha family class A member 1)
- HSPD1 (heat shock protein family D (Hsp60) member 1)
- TRIM26 (tripartite motif containing 26)
- ERRFI1 (ERBB receptor feedback inhibitor 1)
- CCL20 (C-C motif chemokine ligand 20)
- MDM2 (MDM2 proto-oncogene)
- APOE (apolipoprotein E)
- RPL11 (ribosomal protein L11)
- NPM1 (nucleophosmin 1)
- RBM39 (RNA binding motif protein 39)
- RPL34 (ribosomal protein L34)
- KDM3A (lysine demethylase 3A)
- MATR3 (matrin 3)
- PNRC1 (proline rich nuclear receptor coactivator 1)
- RPS6 (ribosomal protein S6)
- RPL5 (ribosomal protein L5)
- RPL7 (ribosomal protein L7)
- SOD2 (superoxide dismutase 2)
- RPS8 (ribosomal protein S8)
- RPL35A (ribosomal protein L35a)
- HSP90B1 (heat shock protein 90 beta family member 1)
- NAP1L1 (nucleosome assembly protein 1 like 1)
- HSP90AB1 (heat shock protein 90 alpha family class B member 1)
- ACSL4 (acyl-CoA synthetase long chain family member 4)
- PTMA (prothymosin alpha)
- TNFAIP3 (TNF alpha induced protein 3)
- TFPI (tissue factor pathway inhibitor)
- SPAG9 (sperm associated antigen 9)
- RPL31 (ribosomal protein L31)
- HNRNPU (heterogeneous nuclear ribonucleoprotein U)
- RPS19 (ribosomal protein S19)
- RPLP0 (ribosomal protein lateral stalk subunit P0)
- RPS27A (ribosomal protein S27a)
- NAMPT (nicotinamide phosphoribosyltransferase)
- RPS3 (ribosomal protein S3)
- HSPH1 (heat shock protein family H (Hsp110) member 1)
- NIPBL (NIPBL cohesin loading factor)
- RPL38 (ribosomal protein L38)
- RRBP1 (ribosome binding protein 1)
- ACSL3 (acyl-CoA synthetase long chain family member 3)
- AHSG (alpha 2-HS glycoprotein)
- OLA1 (Obg like ATPase 1)
- RPS23 (ribosomal protein S23)
- SELENOP (selenoprotein P)
- B2M (beta-2-microglobulin)
- RPL32 (ribosomal protein L32)
- RPL12 (ribosomal protein L12)
- CALM2 (calmodulin 2)
- RPL9 (ribosomal protein L9)
- DNAJC1 (DnaJ heat shock protein family (Hsp40) member C1)
- RPS25 (ribosomal protein S25)
- HIF1A (hypoxia inducible factor 1 subunit alpha)
- RPL26 (ribosomal protein L26)
- RPS12 (ribosomal protein S12)
- MT2A (metallothionein 2A)
- RPL4 (ribosomal protein L4)
- RPS5 (ribosomal protein S5)
- RPL37A (ribosomal protein L37a)
- TMSB10 (thymosin beta 10)
- CLTC (clathrin heavy chain)
- EIF1 (eukaryotic translation initiation factor 1)
- RPL19 (ribosomal protein L19)
- RSRC2 (arginine and serine rich coiled-coil 2)
- RSL1D1 (ribosomal L1 domain containing 1)
- MARCKS (myristoylated alanine rich protein kinase C substrate)
- RPS13 (ribosomal protein S13)
- EIF4G2 (eukaryotic translation initiation factor 4 gamma 2)
- RACK1 (receptor for activated C kinase 1)
- RPL23 (ribosomal protein L23)
- RPS29 (ribosomal protein S29)
- RPL17-C18orf32 (RPL17-C18orf32 readthrough)
- TAF1D (TATA-box binding protein associated factor, RNA polymerase I subunit D)
- RAB1A (RAB1A, member RAS oncogene family)
- INSIG2 (insulin induced gene 2)
- RPS21 (ribosomal protein S21)
- FXR1 (FMR1 autosomal homolog 1)
- HNRNPH1 (heterogeneous nuclear ribonucleoprotein H1)
- RLF (RLF zinc finger)
- MAP3K2 (mitogen-activated protein kinase kinase kinase 2)
- MED13L (mediator complex subunit 13L)
- GOLGA4 (golgin A4)
- RPS17 (ribosomal protein S17)
- FUS (FUS DNA/RNA binding protein)
- LCN2 (lipocalin 2)
- ICAM1 (intercellular adhesion molecule 1)
- PPP2R2A (protein phosphatase 2 regulatory subunit Balpha)
- ZFR (zinc finger RNA binding protein)
- RPLP2 (ribosomal protein lateral stalk subunit P2)
- NAP1L4 (nucleosome assembly protein 1 like 4)

Set: Esmolol (hydrochloride)_HepG2/C3A
Esmolol (hydrochloride) perturbation in HepG2/C3A cell line (Tahoe Therapeutics)
